Organism: Homo sapiens
Source: Enrichr library LINCS L1000 Chem Pert
Set type: genes differentially expressed after treatment with a drug or compound
Resource: https://clue.io/

Up-regulated or higher (47):
CPS1 KIF2C GNA11 G0S2 STEAP1 PCK1 ISG15 ANXA1 CSNK2A2 EGR1 NR4A2 ALOX5 ELOVL2 PEX11A CSTA HLA-DQA1 CXADR SFN CDKN2C IGFBP5 FOSB PTPRK FABP7 TPD52L1 CD44
EMP3 CALD1 SRGN MXRA5 BCHE BHLHE41 FZD7 CRYBG1 RUFY3 IGF2BP2 MT1E GATM PLAU GBP1 S100A4 SPON1 FAS ACTA2 ARHGAP29 CAV1 GSDMB PIEZO1

Down-regulated or lower (36):
- TNS3 (tensin 3)
- STC2 (stanniocalcin 2)
- ZHX2 (zinc fingers and homeoboxes 2)
- SMAD3 (SMAD family member 3)
- TFF3 (trefoil factor 3)
- ARMCX2 (armadillo repeat containing X-linked 2)
- TCF4 (transcription factor 4)
- CEACAM5 (CEA cell adhesion molecule 5)
- IGHM (immunoglobulin heavy constant mu)
- GNG11 (G protein subunit gamma 11)
- NOTCH3 (notch receptor 3)
- SLC25A14 (solute carrier family 25 member 14)
- GPX7 (glutathione peroxidase 7)
- CEACAM6 (CEA cell adhesion molecule 6)
- LAMP5 (lysosome associated membrane protein 5)
- ABL1 (ABL proto-oncogene 1, non-receptor tyrosine kinase)
- ZNF91 (zinc finger protein 91)
- F2RL1 (F2R like trypsin receptor 1)
- SUV39H1 (SUV39H1 histone lysine methyltransferase)
- KAT6B (lysine acetyltransferase 6B)
- ATP8A1 (ATPase phospholipid transporting 8A1)
- ZNF652 (zinc finger protein 652)
- TSKU (tsukushi, small leucine rich proteoglycan)
- MDK (midkine)
- SS18 (SS18 subunit of BAF chromatin remodeling complex)
- DENND2D (DENN domain containing 2D)
- MUC5B (mucin 5B, oligomeric mucus/gel-forming)
- VAV3 (vav guanine nucleotide exchange factor 3)
- AUTS2 (activator of transcription and developmental regulator AUTS2)
- COCH (cochlin)
- FABP5 (fatty acid binding protein 5)
- C2CD5 (C2 calcium dependent domain containing 5)
- GALNT6 (polypeptide N-acetylgalactosaminyltransferase 6)
- JADE2 (jade family PHD finger 2)
- IL7R (interleukin 7 receptor)
- SLC7A11 (solute carrier family 7 member 11)

Gene list: LJP006 MCF7 3H-XMD-1150-0.37
